OTX2 (DataSet_01_268)
Homo sapiens, KnockTF

Method: differential expression after knockdown or knockout of a transcription factor or cofactor; direction is not given

Most changed genes, in the source's order (500):
FEZF1, HOXA2, MIR302A, MIR367, EPHA3, DKK1, SHISA2, NRIP3, MIR302D, CCN2, MIR302C, C6orf132, DMBX1, ESRP1, ANXA1, HESX1, KDR, FZD5, VGLL3, STOML3, FHDC1, FLT1, ALPK2, ADCY2, TRIML2,
LHX5, XCL1, CNTN2, ACOXL, MIR302B, NTS, NKAIN2, ZSCAN10, SNAI2, OLIG3, MIR3189, OTX2, SPARCL1, PMAIP1, PCDH8, TLL2, MMRN1, EPHA1, NDST4, SCARNA15, EGR2, MIR921, JUN, LMO1, PCDH19,
PAMR1, FGFBP3, KITLG, RHOJ, SOX1, EDNRA, LCK, GALNT10, CP, LUM, MIR4326, ASXL3, PAX2, MTTP, LRP2, ZIC1, MIR3188, LRRN3, CCKBR, MIR4309, SFRP4, ASCL1, GDF10, PPBP, MIR548A1,
KRT32, JAM2, MIR27B, LRRC17, SHC3, SOX3, MIR569, VSNL1, GRB14, MIR29C, ILDR2, FERMT1, MIR4261, MIR3621, FGF10, CALCA, CA10, MIR1305, PI15, VEPH1, ZFP42, LOC145845, MEGF10, HOATZ, LOC100129345,
NTF3, ZNF732, BCL2, POU4F1, HS3ST5, ENPP2, POU5F1P3, DMKN, DNER, SHISA3, GFRA1, LHFPL6, PIM2, NUDT9P1, DTX4, IRS1, MIR4268, MAB21L2, ARGFX, NEUROD4, MT1E, FRY, MIR221, ROPN1, PCDH10,
NEUROG1, DACH1, MYO16, POU3F2, HS3ST3B1, MIR519A1, NRP1, MIR373, MIR301B, SPRR1B, MIR548A2, FGF16, RFTN2, EEF1A2, IRS4, BST2, PCSK2, SPRY2, FUT2, EN2, MIR133A1, SMOC1, NCKAP5, IGFBP7, GDF7,
CLDN6, MIR217, DPYD, MIR920, PROKR1, UNC5B, DAZL, MIR337, COX6B2, EFNB2, ZNF675, AICDA, MIR449C, ADAM18, GUCA1A, FCRLA, UNC5C, FOS, PYCARD, S100A4, CDCP1, GALNT14, IL1RAPL1, SEZ6, LRRC2,
MIR190B, MIR30C1, LGR5, C6orf141, CLC, POPDC3, IGFBP6, MIR3136, IGFBPL1, MIR603, BMP5, MIR523, LLGL2, MIR30A, TRHDE, NPAS2, CALHM3, S100A16, ANXA11, PLK2, MIR4251, HEY1, HOXB4, MALT1, PRRX1,
EOMES, NCALD, UNC5D, IGFBP5, HP, F2RL1, PARM1, RARRES2, FGF14, CNR1, TFAP2B, OTX1, FZD1, CLDN7, MIR377, FPR3, POU3F3, GLI1, MIR641, BMP4, KRT12, ZNF296, CXCL5, GALNT5, ZP4,
ZNF572, VWDE, ANKRD30A, EPCAM, MIR3115, MIR3941, LRRC7, GDPD2, NPNT, STK17A, ITPRID2, MIRLET7F1, CRX, NDP, BNC2, PCDH1, DCAF4L2, MIR1252, EPS8, FZD10, LOC100132215, TOX, LITAF, DCC, TAGLN3,
TMIE, LOC100270804, ANKS1B, MIR3123, MIR1200, DKK4, MIRLET7C, ANXA3, SORCS3, MARVELD3, L1TD1, TMEM212, MIR2861, DRD3, TSHZ2, RRAS, CNTN3, MIR3646, RSPO3, MIR518A1, MIR1289-2, FAR2, EOLA1, CLSTN2, HMGB3P1,
ACSL1, MIR548AA1, FBXW4P1, MIR1185-2, RGS16, SLFN13, IL13, TRIM24, MIR545, GLT8D2, MYOZ1, MAP7, CHGA, MIR193A, S1PR3, MIR624, FOXH1, NFE2L3, GPR87, HES4, CCDC89, GPR33, WIF1, AMIGO2, YBX2,
HCG4, TAGLN, ESYT3, ISM1, IL32, CD48, GRK5, OVCH2, OGN, KCTD12, S100A7P3, MEIS1, MT1G, SPATA13, MIR1283-2, APOE, CD209, ZNF546, LINC02870, GPR149, NTN4, MIR518C, HOXB2, PLSCR2, EN1,
PCDH9, KCTD8, ZNF582, ALCAM, COLEC12, BCL11B, SP9, DCD, DLL1, HAPLN1, UBE2MP1, MSX2, HMGN5, C10orf105, ZNF385B, C1orf94, TMEM196, PCK2, PAX8, SBDSP1, IL22, CLLU1-AS1, VAT1L, LOC641367, ATOH8,
KRTAP10-1, FZD8, NHLH1, SYT4, TP53I11, HMX2, TMEM88, HSD11B2, EBF2, TRNP1, MIR197, NHSL1, MIR1913, MIR657, HPSE2, EGFR, POLR3G, VLDLR, FFAR2, SIX3, CPM, APCDD1L, NPR1, CEACAM8, DPPA3,
TCEAL7, HES5, GNLY, SAMHD1, ADM, CLDN23, NPY5R, SPAG11A, MIR548T, PVRIG, FOXF2, POU3F1, LINC02389, SEC14L4, MIR4263, NDRG2, PCGF5, CD1B, CPLX3, MIR3689A, RFPL1, ANGPT1, MIR191, MIR598, MIR18B,
MIR1251, ASS1, CDRT7, ARHGEF5, CD226, CYSLTR2, NEBL, GRB7, ATL1, UBE2E1, DUSP4, NCAN, NRG1, GRAMD1B, MIR125B1, ASB2, ADRA2C, MIR656, CCDC160, TESK2, DCX, FGL2, MT1X, CHL1, NXNL1,
HAS2, AMBN, CSMD2, MIR4278, VSX1, CFAP95, CD86, KRT18, DNMT3B, SEC11C, NANOG, SPHK1, MIR525, MIR376A2, C11orf42, MAS1, ANKRD24, RTL1, ETV1, INPP1, SP7, MAF, MPL, HAPLN3, CLK1,
NIPAL1, C11orf87, MT1L, MFAP4, PIWIL2, INSM1, MIR3138, C4orf33, CCDC80, DSG2, MT1B, PROC, KRT37, CXCR4, HSPA4L, LRRC32, MIR583, USP6, PHC1, MAPK10, SYPL2, ENTPD1, YPEL2, C12orf71, SIX1,
ONECUT1, CXCL12, PHOX2B, NPY, ZNF132, TMEM184A, TMEM139, EPDR1, PDC, ABHD15, DPT, CTTNBP2, MIR135B, HIVEP3, MIR200C, THBD, CHN1, NKAPD1, DHRS3, MYOG, SMYD2, WFDC2, MDFIC, SH2D4A, RHOB
